Organism: Mus musculus
Source: Enrichr library Gene Perturbations from GEO
Set type: genes differentially expressed after knockdown, knockout, mutation or overexpression of the named gene
Resource: http://www.ncbi.nlm.nih.gov/geo/

Up-regulated or higher (328):
Aass, Abcg3, Adamts1, Adipoq, Agmo, Ahsg, AI503316, AI504432, Prg3, Akr1e1, Alb, Aldh1a2, Alpl, Ang5, Anp32-ps, Aox1, Arhgap20, Arhgap40, Atg3, Atp6v1f, B4galnt2, B930036N10Rik, BC002059, BC005561, BC023105,
BC094916, Bex4, Bpifa2, Brix1, C1s1, C1s2, C2, C5ar2, Ca3, Ccl8, Ccr3, Cd177, Cd209f, Cd300e, Cd300lb, Cd40lg, Cd55, Cd8b1, Cfd, Cftr, Chek1, Chia1, Clec10a, Clec4b1, Col6a5,
Coro1c, Ctla2a, Ctse, Cxcl10, Cxcl11, Cxcl13, Cxcl9, Cyp2a5, Cyp3a13, D130046C19Rik, Dbp, Defa35, Defa37, Defb6, Defb8, Dgkb, Dleu2, E330012B07Rik, Ear12, Lbp, Enpp6, Ero1a, Esm1, EU599041, F630048H11Rik,
F8, Fabp4, Fbxo44, Fbxw20, Flrt2, G2e3, Glb1, Gm10351, Gm10484, Gm10509, Gm11810, Gm12185, Gm14305, Gm14403, Gm2026, Gm20854, Gm4567, Gm4832, Gm4841, Gm6548, Gm7609, Gpr141, Gpr21, Gstp1, Gstp2,
Gvin-ps6, H2-Eb2, H2-T22, H2ac4, H2bc3, H3c4, H60b, Hnrnpa1l2-ps2, Hs6st2, Hsd3b2, Hsf2, Hspa8, Icos, Id4, Ifi208, Ifi211, Ifi27l2a, Ifit1, Ifit3b, Ift70b, Igfbp3, Igk-V28, Igkv1-117, Igkv4-55, Igkv4-68,
Igkv8-30, Igkv9-120, Iigp1b, Iigp1c, Il23r, Itgb3bp, Itpripl2, Jchain, Kcnip4, Klhl4, Klk1b9, Klra17, Lce3f, Lgals2, Lilrb4a, LOC100038422, LOC100048884, LOC435333, Lrrn4, Lrfn3, Lypd8l, Magt1, Minar2, Mir129-1, Mir17hg,
Mir1839, Mir196a-2, Mir615, Mir703, Mirlet7f-1, Mmrn1, Moxd2, Ms4a1, Msln, Msr1, Mtfr2, Mthfd2, Mup2, Mup20, Mup6, Mup7, Myl9, Mysm1, Nat8f7, Ndst3, Nkain3, Nme9, Nnat, Nox4, Npm1,
Npy1r, Ntrk2, Oaz1-ps, Obp1a, Or10ab4, Or10d4, Or14c41, Or1j16, Or2ag19, Or4k15b, Or4k40, Or52n2, Or52r1, Or5k16, Or6c206, Or6p1, Or7e166, Or8j3b, Or8w1, Or9g8, Paip1, Pamr1, Pbld1, Pcdhb9, Pgbd1,
Phf11c, Phtf1os, Pimreg, Pkhd1l1, Plac8, Plac9, Ccn3, Podn, Rbp7, Ppih, Ppp1r2-ps3, Ppp2r2c, Ppp2r3c, Prcp, Prg4, Rad1, Raet1b, Rarres1, Rbm12b2, Reg1, Reln, Retn, Retnlg, Rnase1, Rnase2a,
Rnf225, Rnu2-10, Rnu5g, Rny1, Rpa3, Rpl13a, Rpl15, Rpl26, Rpl35a, Rpl36, Rpl7a, Rps17, Rps19, Rps2, Saa3, Scgb1c1, Scrg1, Sema3d, Semp2l2b, Serpina4-ps1, Serpinb10, Sfrp2, Sirpd, Slc12a2, Slc15a1,
Slc26a10, Slc37a1, Smok3a, Smpx, Snhg5, Snora16a, Snora24, Snora28, Snora3, Snora34, Snora69, Snora74a, Snord116, Snord14d, Snord14e, Snord15a, Snord33, Snord35a, Snord37, Snord38a, Snord47, Snord49a, Snord49b, Snord61, Snord68,
Snord73b, Snord87, Snrpe, Sp140, Sp140l2, Sphk1, Sprn, Sptssb, Srsf3, Stk33, Sumo1, Svs3a, Sycp3, Tcf21, Thap2, Thoc2l, Tlr6, Tnni3k, Trat1, Trim30b, Trim30d, Trim59, Trpc7, U90926, Ube2n,
Ugt2b37, Ugt2b38, Upk1a, Upk1b, Upk3b, Vmn1r143, Vmn1r178, Vmn1r208, Vmn1r213, Vmn1r23, Vmn1r41, Vmn2r86, Wdr45b, Zfp119a, Zfp268, Zfp442, Zfp518a, Zfp617, Zfp619, Zfp709, Zfp772, Zfp870, Zfp931, Zfp932, Zfp945,
Zfp951, Zfp982, Zfp983

Down-regulated or lower (272):
Mir130a, Trim12c, Cox8b, Igkv5-43, Pln, Or52s1b, Or8g30, Abca6, Prss22, Atrn, Hmgb4, V165-D-J-C mu, Tmprss11e, Vmn1r152, Mlana, Eya4, Lipf, H2-Q6, Smyd1, Lypd2, Ceacam10, Fabp3, Vmn2r129, Gm3002, B3galnt1,
Lxn, Mpp7, Gm15085, Mir491, Or10j3, Tnnt2, Or12e13, Anapc13, AF251705, Hsd17b7, Lhcgr, Elmod2, Ttyh2, Ugt2b36, Zfand1, Gpr141b, Nptx1, Grp, St6galnac2, Sstr4, Alox12, H4c2, Mfsd2a, Cds1, Arsa,
Lrrc2, Cma2, Hmgcs2, Sec61b, Izumo2, Slc25a47, 4930426L09Rik, Keg1, Gm3636, Meox1, Or52s6, Adam34l, Vipr2, Tff2, Eif4a3, Gprc6a, Bcl2a1d, Procr, Unc13d, Mrap2, Gaa, Hepacam, AW551984, Aldh3a1, Defa25,
Clec2l, Ccl5, Stc1, Sprr2b, BC022687, Gm10670, Vmn1r71, Carnmt1, Diras2, Mc5r, Il22, 4932414N04Rik, Slc52a3, Perp, Rhox2b, Slc25a31, D17H6S56E-5, Rxfp4, Clmn, Aldh3b3, Gm8159, Or52e15, Slc5a12, AY512931, Vstm2b,
Hc, 9330159F19Rik, Or1o3, Tacr1, Itga2b, 1700001J11Rik, Clca1, Wfdc10, Slco2b1, Mlip, Smpd1, Plp1, Rhox2c, Coro2a, Tubb1, Gbe1, Gpnmb, Got1, Scgb3a1, Mageb16-ps1, Or10ad1c, Tmem267, Cox7a1, Reg3g, Mb,
P4ha3, Pdk4, Gp2, Gstt1, Gdpd3, Vmn1r168, Lrrc69, Vmn2r43, Anxa10, Fabp1, Or4k42, Daam2, Grin2c, Pnliprp1, Vsnl1, Slc5a8, Ear1, Cyp4f39, Cyp26b1, Usp17ld, Pramel27, Defa31, Vwa1, Ramp3, Ajap1,
Erdr1x, Myoz2, Chi3l1, Baiap2l1, Acaa1b, Ighv1-53, Ncr1, Clstn2, Rabl2, Or6k6, Dusp23, Cldn13, Klra5, Siglece, Eif5a2, Fjx1, Arfgef3, Mir224, Cap2, Gbp4, BC005685, R3hcc1, Ppp1r3a, Zfp986, Defa17,
Frmpd1, Vmn2r71, Hspb6, Mir142, Ahcy, Gm3500, Or7a41, Cntn4, Gzma, Cst7, Muc5b, Bpifb1, Fndc4, Lgi1, Chst15, Gp9, Gzmb, Cox6a2, Cpt1b, Or10al2, Exd1, 2610042L04Rik, Speer4d, Cers3, Or2t43,
Slc26a11, Nrcam, Akap6, Slitrk6, Slc35g2, Klk1b1, Cyp4a12b, Ehd4, Pop4, Tac4, Wif1, Lrg1, Capza3, Mela, Gm10768, Or52ab7, Zfp830, Cd38, Gdf11, Zbtb16, Bglap3, 4632415L05Rik, Vmn2r96, Cd300lg, Or6c35,
Agr2, Rab10os, Mir708, Arsj, Mettl21e, Ssxb10, Ltf, Npr3, Spp1, Adhfe1, Camk1d, H2-Ea, H2-M11, Krt79, Vmn2r51, Cd69, Zfp69, Cyp4f16, Cstdc2, Bpifa1, Ces1f, 1810064F22Rik, Vmn1r85, Dcpp2, Cytl1,
Zfp605, Gm3579, Hamp, Slc25a54, Vars1, Angptl4, Spon2, Crygb, Klb, Scyl1, Tex24, Igf2, Or2y15, Raet1e, Magea6, Ppm1l, Cd300ld5, Cerkl, Lrrc38, Lcn3, Txlng, Gm10421

Set: Elane Inhibition mouse GSE50836 sample 2622
Study: GSE50836
